Gene set: GPI
Organism: Homo sapiens
Source: Harmonizome dataset CM4AI KOLF21J CRISPRi Gene Perturbation Atlas
Set type: gene perturbation
Association: gene-gene perturbation associations by differential expression of gene A following perturbation of gene B
Measurement: gene expression by RNA-seq
glucose-6-phosphate isomerase. This gene encodes a member of the glucose phosphate isomerase protein family. The encoded protein has been identified as a moonlighting protein based on its ability to perform mechanistically distinct functions. In the cytoplasm, the gene product functions as a glycolytic enzyme (glucose-6-phosphate isomerase) that interconverts glucose-6-phophsate and fructose-6-phosphate. Extracellularly, the encoded protein (also referred to as neuroleukin) functions as a neurotrophic factor that promotes survival of skeletal motor neurons and sensory neurons, and as a lymphokine that induces immunoglobulin secretion. The encoded protein is also referred to as autocrine motility factor based on an additional function as a tumor-secreted cytokine and angiogenic factor. Defects in this gene are the cause of nonspherocytic hemolytic anemia and a severe enzyme deficiency can be associated with hydrops fetalis, immediate neonatal death and neurological impairment. Alternative splicing results in multiple transcript variants. [provided by RefSeq, Jan 2014] (NCBI Entrez Gene Database, 2821)

Increased expression (249):
ART4 MCHR2 FLRT3 LRRC43 LILRB3 APOL1 PDZD9 ELAVL4 PTGER2 FOSB SVOP KCNH3 ACVRL1 SLC34A2 SLC22A9 LYST IL26 SPINK6 H3C13 RGS11 DGCR6 ADAP1 HTD2 PCDHB1 NDST4
TRPV5 UBE2U C11orf87 GJB1 FOLR2 OR10A2 CEP295NL DMRTC1B SSTR5 MS4A15 RLN3 EVPL HOXB3 ARSH RAMP1 SOST NRSN1 RHOJ ANXA2R WFDC13 TAF1B THEMIS SPDYE11 ADAT3 BFSP2
BHMT2 GRAP TAS2R19 PRDM16 MYO16 SP5 ADAMTS10 LRTM3 TRIM31 PROZ GATA3 GATA2 GATA5 LTK OR10AG1 TAS1R1 ALG10B IFIT1B PDC SELE CIMIP4 C1orf232 H4C14 OR52P1 FREY1
SPDYE9 VXN RTL9 H3-5 UTS2 ATP2B3 TMPRSS11A HRH1 CD5 EGFLAM UCN SLC5A1 SCGN SLC26A1 SCGB3A1 SYCP2 SLC22A16 TBX20 CGREF1 OVOL3 CACNA1S CXCL16 NR1I3 DSG1 CLDN9
TUBA3D PTPRH AKR1C2 MNX1 TDRD10 FNDC1 ITGBL1 EGR2 TBX1 PRR35 SLCO2B1 DCAF12L2 OR3A3 RORC UNCX SMIM17 RPL7A TCF21 AKR1B10 RFPL1 SLC11A1 NPHS2 AQP8 RESP18 MUC16
SPANXD TNN SH3GLB1 THBD RGSL1 HPD MR1 NSA2 MC5R NUTM2B RERGL ALLC TAS2R13 IFNE DEFB135 GREM1 C1orf105 ZPLD1 ADAM20 GPR149 SFTA2 OR52N2 ASCL5 GSDMA KRTAP10-6
TMEM86A DCAF8L2 PSG3 CSF1R FGF17 GPBAR1 IL13 DLX3 LHX5 OR14J1 RNF224 TTLL6 MMD2 HSD17B1 ACP3 TMEM86B FAM50A MXRA7 ABTB2 GAL RAB40B RPLP2 TMEM143 ZCCHC14 NCOR2
SDF4 TUT1 DCAF16 PAQR7 TNFRSF11A CD101 SLC43A2 TMEM214 FBXL7 CNNM2 COMMD1 ALDOA ZBTB42 RUMY2 F11 GM2A FAM227A IFI30 IFITM2 ZFR2 ACOT9 FDPS ALG9 RAB22A TOP1
RNASEH2B KIF26A CCDC186 ETHE1 WDTC1 BUD31 OPA3 STMP1 TLE3 PLEKHA4 CHRNB1 ADGRL3 HEXD MAPK6 AURKA NPC2 UGP2 RORB TCP11L2 CCDC192 TNFAIP1 HOOK2 DUSP1 GRIA1 C4orf36
RALGDS DNAJB5 RRH GPAT3 GDNF CD200R1 CYP26A1 ABI3 ABCC3 CDC14A ZNF609 TMEM184B EYA2 UBR4 PSMC3IP CUL4A MRPL1 KLF5 TFR2 C17orf67 MSRB2 NUDT17 ATP6V1F MOCS1

Decreased expression (115):
CCDC196 FES TEX22 TDRD12 FBP2 FBXL15 GPI SLC4A9 ADAP2 GSG1 CRNKL1 TMEM117 FAM161B SH2D6 IGSF22 SMCHD1 SNRNP25 FGF16 ZFP92 MRPL32 ADAM33 FNDC7 SGCE CXCL1 LRRTM2
C1orf141 CARD16 SULT6B1 PTX3 SPX NWD2 DNAH2 CASS4 PPM1M GOLGA8K CAPN9 LTB4R2 UBXN10 TMEM238L IFT70A TTC22 TTC29 HEY1 ADAM7 AQP4 PABPC1L2A TWIST1 TMEM39B ABCB10 R3HDM2
STYK1 TMEM11 HTR3A ARHGEF33 FGGY ZNF92 NAA80 FOSL1 ZCCHC2 AP1AR ACTB CHERP BLTP3B ZBTB8A LRRIQ4 SMTNL2 PDAP1 MCM6 SCMH1 TRNP1 CEP295 VCF1 GRK6 MAGT1 LAT
SSBP2 RASA1 ALG10 MAP3K14 HNRNPA1 AKIRIN1 RNF121 GMPPB MARCHF9 ABI3BP PLD5 ODF2L TMEM128 AFG2B EPDR1 ZNF7 HERC2 TMEM201 SFRP1 ASCC3 PPP1R3B PDE6G MEIS2 PADI4 RNASEL
PNISR ADPRM SLC29A3 ARF3 PRSS16 PRCC C1orf202 TMSB4X GFRA1 HSP90B1 LSAMP ZNF704 MBD5 HEATR5B SNN
